Set: STK38 knockdown 96h HT29
Species: Homo sapiens
Database: Enrichr library L1000 Kinase and GPCR Perturbations
Set type: genes differentially expressed after knockdown, knockout, mutation or overexpression of the named gene
Resource: https://clue.io/

Up-regulated or higher (300):
AARS1 ABCD2 ABCG4 ABR ACTG1 ADAM20 ADAM30 ADCYAP1R1 ADPRH AEN AKAP8L ALG12 ALPI AMELY ANGEL1 AOPEP AP5Z1 ARFGEF2 ARNT ASMT ATP4B ATP6V1F AVL9 B3GALT1 B3GALT4
B3GNT3 B4GALNT1 BCL2L10 BORCS6 BORCS8 BTNL2 BTRC C13ORF41 C6orf15 CABP1 CACFD1 CACNA1E CACNA1I CACNG3 CALCR CBLB CCL1 CCL13 CCL25 CCR8 CD68 CDK12 CDK13 CDKN1A CFAP70
CLBA1 CLCN7 CLIP4 COPB2 CORO1B CPNE7 CRH CRTAP CRX CTNS CYP2C9 DBNDD1 DCLK2 DGKB DIRAS2 DIS3 DNAAF1 DNAJC4 DVL3 DYRK1B ECH1 EEF1G EFNB1 EIF2AK1 EPN1
ESRRA FAM174C FAM182A FAM3A FAXDC2 FBRS FFAR2 FMO3 FUT3 GALE GDF2 GFER GFPT1 GIT1 GJA8 GLI1 GNAO1 GNAT1 GNL3LP1 GPR21 GRIK4 H1-6 HEATR6 HEXA HLA-F-AS1
HOXA3 HPS1 HTR1E IGF2R INO80B INTS15 INTS3 IRF5 KCNA4 KCNAB2 KCNG1 KCNIP2 KCNJ4 KIF25-AS1 KIR2DL2 KIR2DS3 KLF17P1 KRTAP1-1 LAMA1 LCAT LILRB1 LIMS2 LINC00474 LINC02249 LIPA
LOC100130741 LOC100134713 LOC100507284 LOC646934 LONRF3 LRP10 LY6G6E MAB21L2 MADCAM1 MAMLD1 MAN2B1 MAPK8IP3 MAPKAPK5-AS1 MATN1 MCMBP MED8 MGAT4C MIR600HG MKRN3 MNX1 MR1 MRPS12 MTF1 MUC8 MYCN
MYL10 MYO7A MYOD1 NACA NAGLU NENF NEUROD6 NFKB2 NOS1 NOX5 NPHP4 NUDT7 OPA3 OR2H2 OR52A1 OR7C1 OSBPL2 OSBPL7 PCDHGB5 PDE4DIP PHF20L1 PILRA PLEKHA6 POMT2 POU6F1
PPIA PRKAA2 PRKACG PRMT8 PROZ PRUNE1 PSD PSMC1 PSORS1C1 PTPRS PVT1 RDH8 RENBP REXO4 RGR RGSL1 RIN1 RNF41 ROM1 RORB RPL10 RPL13A RPL19 RPL3 RPL30
RPL41 RPL7 RPL7A RPLP0 RPLP1 RPS10 RPS12 RPS13 RPS15 RPS16 RPS19 RPS20 RPS23 RPS24 RPS27 RPS28 RPS29 RPS4X RPSA RUSC2 S100A4 SATB2 SEMA7A SETD1A SETDB1
SFXN3 SIGLEC8 SIRAL2 SIRPB1 SLC11A2 SLC12A4 SLC13A2 SLC14A2 SLC22A13 SLC25A40 SLC2A11 SLC49A3 SLC4A5 SLC68A1 SLITRK2 SMO SOX3 SPG21 SPP1 SQSTM1 STARD8 STMN3 TAAR3P TAF4 TATDN2
TBX10 TBX2 TBX4 TCF15 TESPA1 TEX11 TGFB3 THTPA TLE6 TLX1 TM9SF2 TMEM115 TMEM186 TMEM258 TNFRSF10C TNFSF12 TNFSF9 TOM1 TPT1 TRAF1 TRAPPC3 TRIM46 TRIP11 TRMO TRPV4
TSKS UAP1L1 UBB UBN1 USP32 VAX2 VPS33A VRTN WNT10B WNT6 WWP2 XCR1 ZBTB7B ZCWPW1 ZFHX2 ZIC4 ZKSCAN3 ZMAT4 ZMIZ2 ZNF197 ZNF276 ZNF358 ZNF638 ZNF646 ZSCAN5A

Down-regulated or lower (300):
AANAT, ACVR1B, ADAM29, ADAM3A, ADAM5, ADAMTS20, AFF2, AKAP5, ANKMY1, ANKRD36BP2, AP2A2, APC2, ARHGAP28, ARK2N, ASB4, ASCL2, ASIP, AUNIP, AZGP1P1, B3GALT5, BIRC5, BRCA1, BTC, CACNA1G, CACTIN,
CAPN10, CASP3, CDADC1, CDC23, CDC25C, CDC45, CEACAM21, CEMP1, CENPA, CFAP68, CFAP74, CFL1, CHAF1A, CHRNA4, CLCA3P, CLDN11, CLDN14, CLOCK, CLSPN, CNTNAP3B, COL19A1, COLEC10, CPSF6, CRACDL, CRHR1,
CTAGE1, CUL3, CYLC1, CYLC2, DHODH, DHX34, DIAPH2-AS1, DKFZP434C153, DNAJC28, DNMT1, DOCK5, DTYMK, E2F1, EFHC2, EFNA2, ELOA2, ELOB, EPHA5, ERAP1, ESRRB, ETV3, EWSR1, F2RL2, F2RL3, FAM135A,
FAM13C, FAM186A, FAM204A, FAM66D, FBXW4P1, FGF5, FGF8, FLJ11292, FLJ20712, FLJ21369, FOXE3, FSHR, GADD45GIP1, GARNL3, GART, GAS8-AS1, GCM2, GJA9, GLRA1, GNAI3, GNRHR, GP6, GPR135, GPR173, GPR45,
GPX5, GRIK5, GRM1, GRM7, GRTP1, GSG1, GSTCD, H3-4, H3C1, H4C1, H4C13, H4C6, HCRT, HCRTR2, HES2, HFE, HLA-DRB4, HMGB1, HNRNPA3P1, HOXB8, HOXD13, HR44, HRH4, HSD17B10, HTR1B,
HTR1D, HTR3B, IBTK, ICOSLG, IFNA1, IFNA5, IFNA6, IFNA8, IFT56, IGH, IGSF9B, IL1RAPL2, IL5RA, INSL5, INVS, KCNV2, KCTD2, KCTD5, KIAA0087, KIAA1654, KIF2C, KRTAP1-3, KRTAP2-4, LAMB4, LATS1,
LCOR, LGALS13, LILRP2, LINC01587, LOC100093698, LOC100130354, LOC100131298, LOC100287483, LOC441204, LPAL2, LPAR4, LRRC40, LYZL6, MAGEB4, MBD2, MC3R, MCF2L2, MGC13053, MMP16, MORC1, MPL, MSH6, MTF2, MTMR7, MYBL2,
MYCNOS, MYO7B, NAG18, NASP, NCAPG2, NCAPH2, NDOR1, NEUROD4, NF1, NHLH2, NME8, NOL10, NPHP1, NRXN3, NSUN7, NUP54, NUP85, OPN1SW, OPRM1, OR10H3, OR10J1, OR12D3, OR1A2, OR1G1, OR2B2,
OR2J2, OR6A2, PAPOLB, PBOV1, PBRM1, PCDH11X, PCDHGA9, PDE12, PDE6C, PDPK1, PES1, PF4V1, PIK3C2B, PITPNM3, PKD1L1-AS1, PKD2L2, PLA2R1, PLCH1, PLK4, POLR2D, POU1F1, POU2F3, POU4F3, PPBPP2, PPEF2,
PRDM16, PRDM9, PRO2964, PSMD2, PURG, PYGO1, RAD51B, RANBP1, RARS2, RASAL2, RASGRF1, RBMY2FP, RFC1, RFPL1, RREB1, RS1, S100A6, SCLY, SEC14L3, SHH, SHMT1, SIGLEC6, SLC25A30, SLC66A3, SMAD5-AS1,
SMG7-AS1, SMIM14, SPAM1, SPO11, SRD5A3, STEEP1, STK25, SUZ12, SYCE1L, TACR3, TAF1B, TAF4B, TAF7L, TAPT1, TAS2R3, TAS2R8, TCOF1, TEF, TEX13A, TLE1, TLL1, TLL2, TNNI3K, TRAIP, TRIM3,
TRIM48, TRMT44, TRPC3, TRPC5, TSBP1, TSSK1B, TSSK2, UBOX5, USP27X, VENTX, WDHD1, XIAP, XYLB, ZKSCAN5, ZNF157, ZNF287, ZNF343, ZNF440, ZNF460, ZNF471, ZNF674, ZNF695, ZNF80, ZW10, ZXDB
